# isoflurane 3763 rat GSE6433 sample 3654

Organism: Rattus norvegicus
Source: Enrichr library Drug Perturbations from GEO
Set type: genes differentially expressed after treatment with a drug or compound
Resource: http://www.ncbi.nlm.nih.gov/geo/

Up-regulated or higher (316):
Ak1, Aldh1a1, Aldoc, Ap2m1, Aplp2, Apod, Arf4, Ate1, Atg13, Atp1a2, Atp2a2, Atp2a3, Atp5f1a, Atp5f1b, Atp5f1c, Atp5f1e, Atp5pf, Atp6ap1, Atp6v1b2, Atp6v1c1, Atp6v1d, Auh, B2m, Bcat1, Becn1,
Bex3, Bhlhe41, Bin1, Bnip3l, Btg1, C1d, Cadps, Calb1, Calb2, Calm1, Calm2, Calm3, Canx, Capns1, Ccndbp1, Cd151, Chgb, Chn2, Ckb, Ckmt1, Clta, Cltc, Cnbp, Cnksr3, Cnot2,
Cnr1, Coro1a, Cox5b, Cox7a2, Cpe, Crmp1, Csde1, Csnk2b, Cst3, Ctsb, Cxxc5, Cyc1, Cycs, Cyp4f6, Dbi, Dbp, Ddrgk1, Ddt, Ddx39b, Ddx3x, Dgkz, Dhx9, Dnm1, Dock9, Dpysl4,
Dync1i1, Dynll1, Edf1, Eef1a1, Eef1g, Elob, Enpp2, Fat2, Fau, Fbxo22, Fez1, Flot2, Foxg1, Fth1, Ftl1, Fxyd1, Gabarap, Gabarapl2, Gabra6, Gabrd, Gad1, Gap43, Gas7, Gatm, Gde1,
Gh1, Glul, Gnao1, Gnas, Got1, Gps1, Gpx4, Grid2, Grm4, Gucy1b1, H2az1, Helz, Hibadh, Hikeshi, Hnrnpa2b1, Hnrnpab, Hnrnpc, Hnrnpk, Hpca, Hr, Hspe1, Id2, Idh3g, Igf2r, Inpp4a,
Iqsec1, Itgb1, Itm2b, Itpr1, Kat5, Kcnc1, Ldhb, Lemd2, Aatk, LOC100362049, Rbm39, Micos13, Rpl32l3, Mag, Mal, Maob, Map1a, Map1lc3b, Mapk8ip2, Mapt, Matr3, Mbp, Mdh2, Med25, Mfsd6,
Morf4l2, mt-Co2, mt-Nd1, mt-Nd2, Mt3, Mtch2, Naa20, Naca, Ncdn, Ndrg2, Ndufb11, Ndufb6, Ndufc2, Nefh, Nefl, Nefm, Neurod1, Nfyc, Npepps, Nrxn3, Nsfl1c, Nsg1, Ntm, Olfm1, Padi2,
Paics, Pcbp4, Pcp4, Pdk2, Pebp1, Pfn1, Pgrmc1, Picalm, Pik3ip1, Pitpna, Pkia, Pkm, Plcg1, Pllp, Plp1, Pnn, Pnrc2, Pomc, Ppp1ca, Ppp1cc, Ppp1r9b, Ppp2cb, Ppp3ca, Ppt1, Prkar1a,
Prkcb, Prnp, Psap, Psma2, Psme4, Ptgds, Ptma, Pvalb, Qdpr, Rab5b, Rab6a, Rabggtb, Rack1, Raf1, Rchy1, Reln, Resp18, Timm29, Rnf4, Rpl10, Rpl10a, Rpl15, Rpl17, Rpl17-ps1, Rpl18a,
Rpl24, Rpl26, Rpl28, Rpl29, Rpl30, Rpl31, Rpl36, Rpl37, Rpl39, Rpl4, Rpl5, Rpl7a, Rpl9, Rps10, Rps12, Rps14, Rps15, Rps15a, Rps17, Rps21, Rps23, Rps25, Rps27a, Rps29, Rps3a,
Rps8, Rps9, Rraga, Rtn1, Schip1, Scn1a, Scn1b, Sdha, Sec61b, Sec62, Selenop, Selenow, Serinc3, Slc25a1, Slc25a5, Slc26a1, Slc4a4, Slc6a1, HIAT1, Snn, Snrpel1, Sparc, Sparcl1, Spire1, Spock2,
Spp1, Srsf11, Srsf2, Stmn1, Stmn4, Stx1b, Stxbp1, Sub1, Synj1, Syp, Taldo1, Tcn2, Tesc, Thy1, Tjp1, Tmem47, Tmem59, Tmem69, Tmsb4x, Tprg1l, Trappc1, Ttc3, Ttr, Tuba1b, Tubb4b,
Txnrd1, Uba52, Ubald1, Ubc, Ubqln1, Ugt8, Use1, Vps29, Wdfy3, Wsb2, Ybx1, Ylpm1, Ywhah, Ywhaq, ZH16, Zranb2

Down-regulated or lower (283):
Pja2, Adgrl1, LOC100361259, Atp5mc1, Supt5h, HBA1, Uqcr11, Grin2b, Prkag1, mt-Co3, LOC103691092, Rps16, Myl12b, Ndufb8, Psme1, Pex14, Nr4a1, Lyz2, Pigr, Pcbd1, Gstm5, Slc3a2, Alas2, Tuba1a, Nell2,
Tmsb10, mt-Co1, St3gal5, Cck, Snap25, Dpm2, Adissp, Grk4, Mgst3, Rpl27a, Tecr, Nrgn, Nptn, Blvra, Rgs4, Serinc1, Ywhag, Mapk14, Rpl22, Pim3, Atp1a3, Map2k1, Ndrg4, Dad1, Hmga1,
Pgam1, Actb, Rplp2, Ppia, Syt11, Eef1a2, Pdyn, Hsp90aa1, Ppp1r2, Bok, Hspa5, PMF31, Ndufb5, Unc5b, Map2k6, Rgs12, mt-Cytb, Pabpc4, Vim, Cdc42, Mef2d, Ddr1, Fdxr, RT1-CE16, Eno2,
Rpl19l4, Ralgds, Or1f32, Cyp3a23-3a1, Sh3gl2, Ubb, Eif5b, Vgf, Cox6a1, Ncaph2, Ngfr, Mrfap1, Mfge8, Slc7a5, Rpl6, Hbbl1, Sod1, RT1-Cl, Ppt2, Psmb2, Hsp90b1, Slc14a2, Psmb4, Ptch1, Dnajb1,
Rpl11, Rpl23, Nedd4, Timp2, Mapk10, Klf13, Ndufv2, Grip2, Tle5, Ugt1a1, Hes5, Fgfr1-ps1, Map1lc3a, Ppp2r1a, Fhl2, Cryaa, Gpr176, Ehmt2, Gipr, Akr1b1, Svop, LOC499355, Pacs1, Arpc1b, Ppp2ca,
Atp1b1, Megf6, Skic2, LOC680324, Clu, Ptgr3, Ndufa9, Syn1, Pdia6, Tubb5, Hbb-b1, Ndufa8, Dynlrb1, Mdh1, Rps26, Ndufb4, Mpc1, Camk2n1, Napa, Actg1, Zfp36l1, Tuba1c, Ndufb3, Olr1469, Hadha,
Pmepa1, Zfand6, Cdk17, Csf2rb, Tspan3, Colq, Ctxn1, Dnajb9, Ywhab, Gtf2a1, Cox6b1, Oxt, Tmem218, Ptp4a1, Cox8a, Eif4h, Gsk3a, Eif2b2, Cdc37, OLR1696, Oxr1, Ppp2r5a, Cox4i2, Jtb, Mecr,
Gcm1, Rab7a, B4galt6, Egr1, Prkar1b, Ciao2b, Basp1, Pcsk2, Il1r2, Cbfb, Asic1, LOC100366233, Rab10, Fasn, Pex6, Trappc3, Gstm7, Tmed10, Ndufs5, Cops7a, C8h15orf61, Gpx1, Cspg5, Mgst2, Bax,
Kcnf1, Eef2, Or8g20b, Rpl41, Rbck1, Ctnnd2, Tagln3, Faim2, Gabrb1, Gnb5, Grm5, Slc13a2, Rps18, Nckap1, Hyal2, Lin7b, Mlnr, Stx12, Hspb1, Nrn1, Gucy2d, Nme2, RT1-M5, Stx1a, Fcer2,
Grina, Tpt1, Eln, Lep, Pgk1, Srebf1, Apbb1, Hsp90ab1, Mobp, App, Ptprj, Psme2, Nedd8, RT1-A2, Sptan1, Wasl, Gda, Rasgrf1, Fkbp1a, Chn1, Rpl19, Syt1, Avp, Hpcal4,
Ctbp1, Ccng1, Sdc4, LOC100363434, Arf1, Pnmt, Uchl1, Cx3cl1, Rara, Hspa8, Txn2, Ndufb9, Ywhae, Rab3a, Cox5a, Kcnh3, Rplp0, Gapdh, Fabp6, mt-Nd5, Ins2, Ccnd2, Prkcg, Hnrnpu, Ctss,
LOC257642, Slc35b1, Crybb3, Slc3a1, Cyp2d2, mt-Atp6, RT1-CE12, Ywhaz, Apoe

Study: GSE6433
